Signature: FIBRONECTIN
Species: Rattus norvegicus
Database: PTMsigDB
Category: sites that change under a treatment, curated by PhosphoSitePlus

Proteins with sites that go up (4):
- Mapk3 (mitogen activated protein kinase 3): T203 up; Y205 up; PMID 17314031, 12876277
- Map2k1 (mitogen activated protein kinase kinase 1): S298 up; PMID 17314031, 12876277
- Akt1 (AKT serine/threonine kinase 1): S473 up; PMID 18252715, 17646675
- Mapk1 (mitogen activated protein kinase 1): T183 up; Y185 up; PMID 17314031, 12876277
